Organism: Mus musculus (genes given as human orthologs)
Source: Harmonizome dataset RummaGEO Gene Perturbation Signatures
Set type: gene perturbation
Association: gene-gene perturbation associations by differential expression of genes across RNA-seq samples from NCBI GEO
Measurement: gene expression by RNA-seq

Increased expression (10):
C1QC ALG1 ZC3H6 CIRBP AVP MCRS1 MZF1 KCTD18 RPS10 TRUB2

Decreased expression (119):
HSPA8 CRAT NFIL3 BTAF1 SLC15A2 CLK1 AGO2 MIDN DUSP4 DNAJB1 PFKFB3 SPEN NR4A2 SPTY2D1 SRRM4 GCNT1 ZBTB11 ARID3B DUSP1 SLC38A6 SIKE1 FOSB SNX29 EGR2 EGR3
PLEKHA8 STK40 CCDC117 TIPARP ZMYM1 DUSP6 SRSF3 KLF4 CCN4 BCOR BHLHE40 RND3 KCTD20 EGR1 SLC38A2 PER2 P4HA1 PIK3C2B MAFG FAM53B PPRC1 DLC1 PER1 ARC NUAK1
C3orf62 COQ10B TNFRSF25 SIK1 BANP DNAJC3 DNASE1L2 SETD7 TRIB2 HSPA4 HSPA5 CERCAM RBM6 XBP1 HSP90B1 DCUN1D3 IGSF9B TOP1 SIK2 MTMR4 MED7 KMT2A ELOVL6 NAB2 FOS
MAP3K13 SPRY4 NOCT PHF3 TRIB1 ABCC5 EMP2 SMG7 JUNB SLC35E2B MANF TENT5A C1orf56 UBA5 PRDM2 ARL5B NR4A3 CREB1 KLF10 GPR3 YPEL2 TET3 SPRED2 ARL5A ZCCHC2
NR1D2 FABP7 SFPQ DNAJB5 NR4A1 EOMES TM6SF2 HSPH1 NPSR1 GAD1 APOLD1 MCL1 DUSP11 HNRNPA2B1 FOSL2 SERPINH1 HNRNPH1 PDIA4 FRMD6

Set: GSE68628_1_v_0_abcc5_mouse
wildtype brain strain background fvb/nj /variation abcc5+/+ whole vs abcc5 knockout brain strain background fvb/nj /variation / whole (RummaGEO, )
Study: GSE68628
Link: https://rummageo.com/term-search?q=GSE68628
